Organism: Homo sapiens
Source: Harmonizome dataset CM4AI KOLF21J CRISPRi Gene Perturbation Atlas
Set type: gene perturbation
Association: gene-gene perturbation associations by differential expression of gene A following perturbation of gene B
Measurement: gene expression by RNA-seq

Increased expression (293):
SEMG1, MCCD1, SPAG4, KLK13, TEX11, PMP22, PAX5, FAM209B, GPD1, DEFB134, C1orf116, VTCN1, LGALS7B, CD5, FGF23, NUTM1, CXCL14, C1orf53, PSORS1C1, CACNG4, TRPC7, LKAAEAR1, UNC5A, WNK4, DKKL1,
SPINK14, C1orf202, CCDC175, AOC2, SURF1, COLEC10, TP53TG5, MS4A4E, SLC26A9, ACTG2, SCN2B, VCX, AIRE, INTS7, VTN, DNMT3B, FPR1, ZNF98, P2RY6, HNF4A, TIMM17A, GJA9, TMEM212, IL18R1, ZNF285,
SERTM1, PARP3, LIPJ, PDIA2, ASPG, SLC23A3, ARSA, SLC9C2, COPZ2, PTGER1, TMEM217, GLRA3, ZNF324B, CCDC38, MRC1, NOA1, ASB12, XCL1, RGL4, LGALS9, RASA4B, PTGS1, SH2D6, PRDM12, PROB1,
TMEM100, HBD, SLC16A8, NOL3, SIGLEC6, MEIKIN, CATSPERH, FKBP2, PHIP, SLC2A7, RSPH4A, APOBEC3G, NHLH1, BDKRB1, RASD1, TSPAN8, BHLHE41, KHDC1L, REP15, ZNF705D, NDUFV3, ARVCF, PRPSAP1, CCDC194, C20orf204,
LHFPL7, EZHIP, MUCL3, CFAP157, CCN5, VEGFD, LOC112694756, ELOB, SLC7A13, ERVW-1, ELFN2, PTH1R, GATA2, MVB12A, ENY2, TMEM238, OR8D4, CD48, DSG1, UNG, CLDN5, CLDN2, CLDN9, TLE6, PRB2,
KLHL31, KLHL33, CCDC81, HBQ1, MIA, ACE2, METTL6, HAL, PABPC1L2A, SAMD10, C9, ALG10B, LRRC3C, SAA2, BARX2, NPFF, ARHGEF33, SLC9A2, HSPB6, PCDHA1, MRPS22, LRRIQ3, VPS29, IL21R, GOLGA6B,
ADAM2, SLC52A1, SULT2A1, SLC11A1, NPHS2, CLASRP, TRIM55, TEKT2, CHI3L2, NRM, KRT222, CYP2C18, NGB, TFAP2A, ENDOU, KCNK7, AKR1B15, GRIN1, OXGR1, OR56A3, ART1, EDN3, ZNF541, MAMDC4, BTNL9,
DHH, DCDC2B, EGR2, LHX8, LHX5, CCNI2, INSL6, PDCL, GJB6, RSPH9, SFTA2, DRC1, SYT8, ADRA2B, ZNF835, STRC, SOSTDC1, CTSO, INSM1, TEX14, TEX15, IGF2, FAM135B, ZNF843, KLK4,
KLK3, ART4, PRR35, ITGA10, CEL, SLC4A8, SDS, CCDC170, GBA3, MMRN2, TGM2, HMGB2, SLCO1C1, LYZL1, AGBL4, TMEM45B, CDC20, KCNH3, CD80, TECTA, RERGL, PPP1R3G, PGM5, WFDC13, HIGD1C,
BIN2, IRX2, MS4A12, C5orf46, ASCL5, DNAH8, GPRC5A, MMP10, ABRA, NPAS4, ST8SIA4, ABCA12, ALOX15B, CARNS1, CLCF1, PTGDR, TRIM24, SLC10A6, SPAG6, PRSS53, NWD2, PRSS54, TECRL, IL23A, AMER3,
DAND5, CHRM4, NUTM2A, PLGLB2, RNASE1, RAMP3, BTBD10, RIPK1, DISP2, BRF1, TEX22, CAPN2, LIN28A, IKBKE, STK4, NDC80, HK2, ATP5MC1, DR1, PALM2AKAP2, EEF1D, NDUFV2, CFAP68, GTF2H5, PAM,
SRSF12, ARL3, TOPBP1, FHL1, INHBE, SOX6, CNR1, IFIH1, GRB7, C1orf54, IFT140, CCDC102B, SF1, ENDOV, QRSL1, NDUFB8, NCKIPSD, ECE1

Decreased expression (122):
- IQCE (IQ motif containing E)
- DYNLT5 (dynein light chain Tctex-type family member 5)
- ADD1 (adducin 1)
- CDK8 (cyclin dependent kinase 8)
- TFCP2L1 (transcription factor CP2 like 1)
- OSBPL7 (oxysterol binding protein like 7)
- WFDC10B (WAP four-disulfide core domain 10B)
- TBKBP1 (TBK1 binding protein 1)
- ZNF165 (zinc finger protein 165)
- JAKMIP2 (janus kinase and microtubule interacting protein 2)
- OVCH2 (ovochymase 2)
- C20orf203 (chromosome 20 open reading frame 203)
- CYP2C8 (cytochrome P450 family 2 subfamily C member 8)
- NBPF14 (NBPF member 14)
- ANG (angiogenin)
- HPS6 (HPS6 biogenesis of lysosomal organelles complex 2 subunit 3)
- CDC14B (cell division cycle 14B)
- OTOA (otoancorin)
- NFE2 (nuclear factor, erythroid 2)
- MED1 (mediator complex subunit 1)
- NRG2 (neuregulin 2)
- GLB1L (galactosidase beta 1 like)
- ZNF442 (zinc finger protein 442)
- CCDC66 (coiled-coil domain containing 66)
- UVRAG (UV radiation resistance associated)
- ZRANB1 (zinc finger RANBP2-type containing 1)
- LRFN3 (leucine rich repeat and fibronectin type III domain containing 3)
- AGA (aspartylglucosaminidase)
- PEX12 (peroxisomal biogenesis factor 12)
- TLR5 (toll like receptor 5)
- ARHGEF38 (Rho guanine nucleotide exchange factor 38)
- CYB561D2 (cytochrome b561 family member D2)
- GABRA1 (gamma-aminobutyric acid type A receptor subunit alpha1)
- ID1 (inhibitor of DNA binding 1)
- BARX1 (BARX homeobox 1)
- RBM43 (RNA binding motif protein 43)
- TGFBR1 (transforming growth factor beta receptor 1)
- ZNF451 (zinc finger protein 451)
- ABCB11 (ATP binding cassette subfamily B member 11)
- GPSM1 (G protein signaling modulator 1)
- MICAL2 (microtubule associated monooxygenase, calponin and LIM domain containing 2)
- OPRM1 (opioid receptor mu 1)
- GALNTL5 (polypeptide N-acetylgalactosaminyltransferase like 5)
- CXCR2 (C-X-C motif chemokine receptor 2)
- KLF9 (KLF transcription factor 9)
- FXN (frataxin)
- BNC1 (basonuclin zinc finger protein 1)
- CDK20 (cyclin dependent kinase 20)
- NFKB2 (nuclear factor kappa B subunit 2)
- IGF1 (insulin like growth factor 1)
- TPCN1 (two pore segment channel 1)
- SMIM10 (small integral membrane protein 10)
- SLC23A2 (solute carrier family 23 member 2)
- IFT70A (intraflagellar transport 70A)
- SMARCC2 (SWI/SNF related BAF chromatin remodeling complex subunit C2)
- LYPD1 (LY6/PLAUR domain containing 1)
- CEP15 (centrosomal protein 15)
- TNS1-AS1 (TNS1 antisense RNA 1)
- SLC60A1 (solute carrier family 60 member 1)
- CERKL (CERK like autophagy regulator)
- ZNF703 (zinc finger protein 703)
- PPP1R12C (protein phosphatase 1 regulatory subunit 12C)
- CASK (calcium/calmodulin dependent serine protein kinase)
- MAPK8IP2 (mitogen-activated protein kinase 8 interacting protein 2)
- NECTIN3 (nectin cell adhesion molecule 3)
- CD86 (CD86 molecule)
- ABHD18 (abhydrolase domain containing 18)
- KCTD11 (potassium channel tetramerization domain containing 11)
- SELENOP (selenoprotein P)
- TMEM150B (transmembrane protein 150B)
- CRACDL (CRACD like)
- PSMA3 (proteasome 20S subunit alpha 3)
- CTCFL (CCCTC-binding factor like)
- H2BC17 (H2B clustered histone 17)
- FBXL7 (F-box and leucine rich repeat protein 7)
- DACT2 (dishevelled binding antagonist of beta catenin 2)
- STAT4 (signal transducer and activator of transcription 4)
- ACAD9 (acyl-CoA dehydrogenase family member 9)
- EDIL3 (EGF like and discoidin domains 3)
- KCNMA1 (potassium calcium-activated channel subfamily M alpha 1)
- BMI1 (BMI1 proto-oncogene, polycomb ring finger)
- MYRF (myelin regulatory factor)
- SEC14L2 (SEC14 like lipid binding 2)
- B3GALT4 (beta-1,3-galactosyltransferase 4)
- ARMCX6 (armadillo repeat containing X-linked 6)
- CRTC2 (CREB regulated transcription coactivator 2)
- SIPA1L3 (signal induced proliferation associated 1 like 3)
- ZNF516 (zinc finger protein 516)
- SUMO1 (small ubiquitin like modifier 1)
- DDX11 (DEAD/H-box helicase 11)
- DUS1L (dihydrouridine synthase 1 like)
- TMEM14B (transmembrane protein 14B)
- CSRP1 (cysteine and glycine rich protein 1)
- HDDC2 (HD domain containing 2)
- RB1CC1 (RB1 inducible coiled-coil 1)
- SLC35H1 (solute carrier family 35 member H1)
- SLC22A3 (solute carrier family 22 member 3)
- MXD4 (MAX dimerization protein 4)
- UBXN11 (UBX domain protein 11)
- LAT2 (linker for activation of T cells family member 2)
- RAB27A (RAB27A, member RAS oncogene family)
- ZNF184 (zinc finger protein 184)
- SRP68 (signal recognition particle 68)
- VPS45 (vacuolar protein sorting 45 homolog)
- PPWD1 (peptidylprolyl isomerase domain and WD repeat containing 1)
- SKA3 (spindle and kinetochore associated complex subunit 3)
- ZNF699 (zinc finger protein 699)
- SUSD6 (sushi domain containing 6)
- TBC1D5 (TBC1 domain family member 5)
- RP2 (RP2 activator of ARL3 GTPase)
- DGKE (diacylglycerol kinase epsilon)
- MARVELD2 (MARVEL domain containing 2)
- NEBL (nebulette)
- PDCD2 (programmed cell death 2)
- PARP6 (poly(ADP-ribose) polymerase family member 6)
- DCP1B (decapping mRNA 1B)
- SF3B3 (splicing factor 3b subunit 3)
- PGP (phosphoglycolate phosphatase)
- HMG20B (high mobility group 20B)
- OLA1 (Obg like ATPase 1)
- PRKRIP1 (PRKR interacting protein 1)
- STX4 (syntaxin 4)

Set: ENTPD1
ectonucleoside triphosphate diphosphohydrolase 1.  (NCBI Entrez Gene Database, 953)
